CPC002 HA1E 24H-kenpaullone-10.0
Homo sapiens, Enrichr library LINCS L1000 Chem Pert

Set type: genes differentially expressed after treatment with a drug or compound
Resource: https://clue.io/

Up-regulated or higher (95):
ABCA4, ANK1, APLNR, ARSD, ATP1B1, BAHCC1, BFSP1, BTF3P11, C2orf68, CD40, CDC42EP1, CFLAR, CHD3, CHRNA2, CNOT4, CTNNAL1, CYP1A2, CYP2A7P1, CYP2E1, DCAF6, DSP, EHBP1, ELK4, ELOVL6, EPHX2,
FASTKD5, FKBP5, FSD1, FZR1, GABBR1, GET1, GMFB, HACL2, HS3ST1, IDE, IDH3A, IFNAR1, IGHMBP2, IMPG1, INPP5B, IPPK, ITGA4, ITGB1BP1, ITSN1, KANSL1L, KCNA2, KIF22, KRT31, LAMC3, LGR4,
MAGI1, MAP7, MCTP1, MEAK7, MLEC, MPZL1, NFKBIB, NR0B1, NR0B2, NR2E3, NR4A2, NT5C, OAS1, P2RY14, P2RY2, PCBD1, PDE4DIP, PLA2G2E, PNLIPRP1, PRL, PROM1, PRPF18, PRR16, PSG3, PTMA,
PUS7L, RBCK1, RBKS, SEC63, SESN1, SGF29, TBX2, TEAD3, TFAP2A, TG, TJAP1, TMEM106C, TMEM156, TOX4, TRAM2, UBR7, YME1L1, YRDC, ZNF10, ZNF451

Down-regulated or lower (115):
CDC14B, BBS4, GNAI2, PTGS1, FAM234B, PTPN21, BNC1, BTC, ADCY2, HLF, FAM163A, ACSBG1, GPATCH8, ITGA5, PRB1, EDA, PKP3, HCG4B, ATP2C1, FN1, KCTD5, AKT1, ARID3B, CCHCR1, EIF3M,
CLDN7, CYP51A1, PPP1R17, CHD7, NPR2, CPS1, SLC14A2, CCL18, CEACAM5, CARMIL1, ADSS2, CDK2, COPZ2, BCLAF1, DNAJC4, AP3D1, CHKA, ATXN7L1, ARHGEF7, COQ8A, ST3GAL5, CPS1-IT1, CCL11, LOXL3, CACNG4,
ARHGAP25, ATP6V0A2, HNRNPH2, RHO, FNDC4, CREB3L1, CASP6, CEP72, CFLAR, CACNB1, CACNG5, PTGER4, DHRS2, PAX8, AKR1C1, HADHB, SLC5A6, CAPN10, CD320, CSTF1, CREB1, PTPN1, GLP2R, ARPC2, ADAMTS2,
RAD54L2, LYRM1, ATP6V1C1, GTPBP1, ENPP1, ARF6, CA12, BMP7, CCNA2, TMEM230, ASPH, BGN, DSG2, APEH, DNAI2, B9D2, BEX4, ATAD2, HSBP1, TMED10, CHRDL1, EIF2S2, DR1, B4GALT7, ABI2,
ITGA6, ARID5B, CDKN2D, REX1BD, AGK, XBP1, GNB5, BCR, SMNDC1, C14orf93, PHKG2, ASMTL, GPR65, VIPAS39, BABAM2
